Organism: Homo sapiens
Source: Harmonizome dataset LINCS L1000 CMAP Signatures of Differentially Expressed Genes for Small Molecules
Set type: small molecule perturbation
Association: gene-small molecule associations by differential expression of gene following small molecule perturbation
Measurement: gene expression by L1000 assay

Increased expression (79):
RIPOR2, ZNF331, ALDOC, OSBPL8, MAGEA3, OAT, UCHL1, CYFIP2, CD24, WIPI1, ZMAT3, PDGFC, ZNF217, PRKACB, DHRS2, NR4A2, CD9, SERPINE2, KRT17, TWSG1, SSR1, DEFA4, TFF1, GADD45B, POLR2L,
SST, ACTR2, CXCL2, LCN2, KLF2, 1060P11.3, CPS1, CLU, IFI30, TNFRSF11B, ESYT1, CTSZ, NTS, ENPP1, ANGPT1, MYO10, SPINK2, APLP2, RGS10, PRSS21, SMARCA2, RAD9A, ATM, CTSA, ATP2B1,
HSPA1A, RRBP1, TDO2, PRKCI, BNIP3L, CCL20, TPST2, CLC, CITED2, FAM117A, ZBED2, TPD52L1, GCH1, TFAP2A, KDELR3, CKS2, MAGEA6, TXNIP, RBP4, ROBO1, CYLD, KCTD12, CLGN, PLA2G15, FUCA1,
CSTB, TOB1, SH3BGRL3, GUSBP3

Decreased expression (101):
- VPS13C (vacuolar protein sorting 13 homolog C)
- PLN (phospholamban)
- FRZB (frizzled related protein)
- NUCKS1 (nuclear casein kinase and cyclin dependent kinase substrate 1)
- COL21A1 (collagen type XXI alpha 1 chain)
- EXOSC8 (exosome component 8)
- SRI (sorcin)
- HILPDA (hypoxia inducible lipid droplet associated)
- SPATS2L (spermatogenesis associated serine rich 2 like)
- SLC43A3 (solute carrier family 43 member 3)
- CYC1 (cytochrome c1)
- DERA (deoxyribose-phosphate aldolase)
- DPM3 (dolichyl-phosphate mannosyltransferase subunit 3, regulatory)
- DKK1 (dickkopf Wnt signaling pathway inhibitor 1)
- SUCLG2 (succinate-CoA ligase GDP-forming subunit beta)
- LMO3 (LIM domain only 3)
- COG2 (component of oligomeric golgi complex 2)
- PECAM1 (platelet and endothelial cell adhesion molecule 1)
- MRPS18B (mitochondrial ribosomal protein S18B)
- PWP1 (PWP1 homolog, endonuclein)
- NRN1 (neuritin 1)
- EIF4EBP1 (eukaryotic translation initiation factor 4E binding protein 1)
- PSMB8 (proteasome 20S subunit beta 8)
- FXYD6 (FXYD domain containing ion transport regulator 6)
- VPS28 (VPS28 subunit of ESCRT-I)
- UTP14A (UTP14A small subunit processome component)
- SPRY2 (sprouty RTK signaling antagonist 2)
- SCGB2A1 (secretoglobin family 2A member 1)
- TCF12 (transcription factor 12)
- TM9SF3 (transmembrane 9 superfamily member 3)
- CCNE2 (cyclin E2)
- AQP3 (aquaporin 3 (Gill blood group))
- CHRDL1 (chordin like 1)
- DEPP1 (DEPP autophagy regulator 1)
- PSMD3 (proteasome 26S subunit, non-ATPase 3)
- SUV39H1 (SUV39H1 histone lysine methyltransferase)
- MSMB (microseminoprotein beta)
- RFC2 (replication factor C subunit 2)
- RPIA (ribose 5-phosphate isomerase A)
- HSD17B11 (hydroxysteroid 17-beta dehydrogenase 11)
- FOXJ3 (forkhead box J3)
- UQCRB (ubiquinol-cytochrome c reductase binding protein)
- MTERF3 (mitochondrial transcription termination factor 3)
- IGF1 (insulin like growth factor 1)
- NPY1R (neuropeptide Y receptor Y1)
- ASPN (asporin)
- TLCD3A (TLC domain containing 3A)
- TMSB15B (thymosin beta 15B)
- HEY1 (hes related family bHLH transcription factor with YRPW motif 1)
- MRPL15 (mitochondrial ribosomal protein L15)
- CD320 (CD320 molecule)
- ST3GAL5 (ST3 beta-galactoside alpha-2,3-sialyltransferase 5)
- ANP32A (acidic nuclear phosphoprotein 32 family member A)
- TIMM9 (translocase of inner mitochondrial membrane 9)
- RBP1 (retinol binding protein 1)
- OLFM1 (olfactomedin 1)
- SPR (sepiapterin reductase)
- ENPP2 (ectonucleotide pyrophosphatase/phosphodiesterase 2)
- PTPRZ1 (protein tyrosine phosphatase receptor type Z1)
- CDKN2C (cyclin dependent kinase inhibitor 2C)
- AKR1C3 (aldo-keto reductase family 1 member C3)
- GRB7 (growth factor receptor bound protein 7)
- PUF60 (poly(U) binding splicing factor 60)
- TRIM9 (tripartite motif containing 9)
- PON2 (paraoxonase 2)
- MAP4K4 (mitogen-activated protein kinase kinase kinase kinase 4)
- SCAND1 (SCAN domain containing 1)
- ANK2 (ankyrin 2)
- SNRPE (small nuclear ribonucleoprotein polypeptide E)
- NDRG2 (NDRG family member 2)
- TMEM176B (transmembrane protein 176B)
- TMPO (thymopoietin)
- CYP4B1 (cytochrome P450 family 4 subfamily B member 1)
- IGFBP4 (insulin like growth factor binding protein 4)
- RGS5 (regulator of G protein signaling 5)
- RNH1 (ribonuclease/angiogenin inhibitor 1)
- HOXA5 (homeobox A5)
- SERPINF1 (serpin family F member 1)
- ALG5 (ALG5 dolichyl-phosphate beta-glucosyltransferase)
- PPOX (protoporphyrinogen oxidase)
- OBSL1 (obscurin like cytoskeletal adaptor 1)
- DACH1 (dachshund family transcription factor 1)
- FABP7 (fatty acid binding protein 7)
- RRP12 (ribosomal RNA processing 12 homolog)
- NSMAF (neutral sphingomyelinase activation associated factor)
- ZMIZ1 (zinc finger MIZ-type containing 1)
- HOXB7 (homeobox B7)
- PGAP3 (post-GPI attachment to proteins phospholipase 3)
- PLK1 (polo like kinase 1)
- ZEB1 (zinc finger E-box binding homeobox 1)
- TCF7L2 (transcription factor 7 like 2)
- ZFP36L2 (ZFP36 like 2 zinc finger CCCH-type)
- SDC1 (syndecan 1)
- SPARCL1 (SPARC like 1)
- MRPL46 (mitochondrial ribosomal protein L46)
- NUP85 (nucleoporin 85)
- ASCL1 (achaete-scute family bHLH transcription factor 1)
- CELF2 (CUGBP Elav-like family member 2)
- FBLN1 (fibulin 1)
- PRDX2 (peroxiredoxin 2)
- NID1 (nidogen 1)

Gene list: BRD-K69840642_HDAC6 inhibitor ISOX_NCIH1694_6.0_h_10.0_um
